# LJP006 PC3 24H-radicicol-3.33

Organism: Homo sapiens
Source: Enrichr library LINCS L1000 Chem Pert
Set type: genes differentially expressed after treatment with a drug or compound
Resource: https://clue.io/

Up-regulated or higher (80):
RANBP2 SERPINH1 TMEM268 NFATC3 IGKC CRISP3 EFEMP1 PUM1 CHORDC1 RND3 C7 SLPI HSP90AB1 HSPA1A C1QB ADGRA3 PPP1R13B SGK1 HSPA8 HMOX1 TCF4 TDG AFF1 HSPH1 SRGN
ABCG1 HSPE1 HSPB8 TRAM2 ACSL1 ATP6V1D PCDH9 EGF SPR ACSL3 TENT5A AUTS2 COL4A3 SPTAN1 TLR4 CSNK1E DNAJB1 ERG MGP MTUS1 EPCAM DDR2 SLC5A3 SERPINA3 CXCL14
IFRD1 TNPO1 LARP1 PIR CEACAM1 IGKV4-1 MAP7 HSPA2 DDIT4 FLRT2 RNASE1 ATP5MJ BRD4 HSPA6 FOXO1 CREB3L2 C1QA AGTR1 RYBP AHSA1 CCNB2 NOTCH1 AURKA RRBP1 HEY1
TSPYL5 CD14 P4HA2 HSP90AA1 SLC39A14

Down-regulated or lower (78):
SERPINE2, AK4, POSTN, FST, ALDH2, SOX4, MCM6, CDKN2A, VCAN, ACAT2, ANXA1, FHL1, ACAT1, HNMT, HMGA2, E2F2, MTMR11, SH3BGRL, AMIGO2, CD47, GNA15, IFITM3, ABHD17A, MFAP2, INPP4B,
G0S2, ALDH1A3, IFI16, IFIT1, CXCL8, ETV1, PBX1, TNC, ASF1B, TUBA1A, EREG, IFITM1, PLAAT4, GSTA4, FEZ1, PRSS2, IL17RB, PPP3CA, NREP, H1-0, PXMP2, SERPINB2, PRIM1, POLE2, CCDC85B,
SLC1A1, SLC37A4, ISG15, INSIG1, TMSB15A, CD36, SHMT2, IL1B, CCNE2, APLP2, GSTA1, GREM1, TM7SF2, RECQL, IER3, CDKN2C, CDKN1B, PLAU, CSTA, EIF5A, TUBB2A, THBS2, DUSP22, RFC2, CDC7,
PTGS2, MCM3, HADH
